Organism: Homo sapiens
Source: Harmonizome dataset LINCS L1000 CMAP Chemical Perturbation Consensus Signatures
Set type: small molecule perturbation
Association: gene-small molecule associations by differential expression of gene following small molecule perturbation
Measurement: gene expression by L1000 assay

Increased expression (41):
- TGFBR2 (transforming growth factor beta receptor 2)
- PAICS (phosphoribosylaminoimidazole carboxylase and phosphoribosylaminoimidazolesuccinocarboxamide synthase)
- TLR4 (toll like receptor 4)
- COLEC12 (collectin subfamily member 12)
- GASK1B (golgi associated kinase 1B)
- ABCC3 (ATP binding cassette subfamily C member 3)
- EIF3D (eukaryotic translation initiation factor 3 subunit D)
- SYNCRIP (synaptotagmin binding cytoplasmic RNA interacting protein)
- KCNK2 (potassium two pore domain channel subfamily K member 2)
- NRN1 (neuritin 1)
- SRSF4 (serine and arginine rich splicing factor 4)
- EPAS1 (endothelial PAS domain protein 1)
- PTGS2 (prostaglandin-endoperoxide synthase 2)
- IL37 (interleukin 37)
- ARMCX4 (armadillo repeat containing X-linked 4)
- ADAMTS1 (ADAM metallopeptidase with thrombospondin type 1 motif 1)
- CCL27 (C-C motif chemokine ligand 27)
- KLHL27 (kelch like family member 27)
- EIF4H (eukaryotic translation initiation factor 4H)
- CIITA (class II major histocompatibility complex transactivator)
- RBM41 (RNA binding motif protein 41)
- MSH3 (mutS homolog 3)
- ABLIM3 (actin binding LIM protein family member 3)
- RPLP0 (ribosomal protein lateral stalk subunit P0)
- GIMAP6 (GTPase, IMAP family member 6)
- CMTM6 (CKLF like MARVEL transmembrane domain containing 6)
- RPS5 (ribosomal protein S5)
- SUZ12 (SUZ12 polycomb repressive complex 2 subunit)
- USP16 (ubiquitin specific peptidase 16)
- CCDC6 (coiled-coil domain containing 6)
- ABCD3 (ATP binding cassette subfamily D member 3)
- CASP6 (caspase 6)
- LMAN1 (lectin, mannose binding 1)
- VSIG4 (V-set and immunoglobulin domain containing 4)
- PTPRB (protein tyrosine phosphatase receptor type B)
- LCE2B (late cornified envelope 2B)
- C5AR1 (complement C5a receptor 1)
- NFATC3 (nuclear factor of activated T cells 3)
- SUMO4 (small ubiquitin like modifier 4)
- GFOD3P (Gfo/Idh/MocA-like oxidoreductase domain containing 3, pseudogene)
- NSUN6 (NOP2/Sun RNA methyltransferase 6)

Decreased expression (32):
WASHC4, NFKBIB, HS2ST1, SYNGR3, OR1A2, CFAP46, PAGE4, MEF2C, RAPGEF2, KRT84, ADAM29, TEX10, ANKRD1, PCDHB6, RANBP17, KLK13, PEX5, PSMD4, CALU, GYG2, MYO15A, HTR1B, SPTLC1, COX6A2, SBNO1,
STXBP6, DISC1, ATP8B2, NIPSNAP3B, MTMR11, KCNG2, CNOT2

Gene set: BRD-K61059900
